Gene list: crizotinib_NCI-H2122
Species: Homo sapiens
Database: Harmonizome dataset Tahoe Therapeutics Tahoe 100M Perturbation Atlas
Description: crizotinib perturbation in NCI-H2122 cell line (Tahoe Therapeutics)
Set type: drug perturbation
Association: gene-drug perturbation associations by differential expression of gene following drug perturbation
Measurement: gene expression by RNA-seq

Increased expression (100):
- NAMPT (nicotinamide phosphoribosyltransferase)
- IFIH1 (interferon induced with helicase C domain 1)
- NKD1 (NKD inhibitor of Wnt signaling pathway 1)
- PDE10A (phosphodiesterase 10A)
- RPS6 (ribosomal protein S6)
- GBE1 (1,4-alpha-glucan branching enzyme 1)
- SRPK2 (SRSF protein kinase 2)
- SEMA3A (semaphorin 3A)
- PDE4D (phosphodiesterase 4D)
- RIGI (RNA sensor RIG-I)
- PUM2 (pumilio RNA binding family member 2)
- ZC3HAV1 (zinc finger CCCH-type containing, antiviral 1)
- HSP90AB1 (heat shock protein 90 alpha family class B member 1)
- RPL37A (ribosomal protein L37a)
- ERRFI1 (ERBB receptor feedback inhibitor 1)
- ZNF292 (zinc finger protein 292)
- ELL2 (elongation factor for RNA polymerase II 2)
- KDM3A (lysine demethylase 3A)
- ROBO2 (roundabout guidance receptor 2)
- ERC2 (ELKS/RAB6-interacting/CAST family member 2)
- CXCL8 (C-X-C motif chemokine ligand 8)
- NEK7 (NIMA related kinase 7)
- EIF1 (eukaryotic translation initiation factor 1)
- PDPK1 (3-phosphoinositide dependent protein kinase 1)
- RPS19 (ribosomal protein S19)
- TSC22D2 (TSC22 domain family member 2)
- MAP4K4 (mitogen-activated protein kinase kinase kinase kinase 4)
- KIF5B (kinesin family member 5B)
- PNRC1 (proline rich nuclear receptor coactivator 1)
- ZFAND3 (zinc finger AN1-type containing 3)
- RPS12 (ribosomal protein S12)
- UBE2D3 (ubiquitin conjugating enzyme E2 D3)
- HDAC4 (histone deacetylase 4)
- HELZ (helicase with zinc finger)
- AGO3 (argonaute RISC catalytic component 3)
- MAP4K5 (mitogen-activated protein kinase kinase kinase kinase 5)
- KLF6 (KLF transcription factor 6)
- NCKAP1 (NCK associated protein 1)
- CNOT2 (CCR4-NOT transcription complex subunit 2)
- TFG (trafficking from ER to golgi regulator)
- MCTP1 (multiple C2 and transmembrane domain containing 1)
- FNDC3A (fibronectin type III domain containing 3A)
- IMMP2L (inner mitochondrial membrane peptidase subunit 2)
- NPM1 (nucleophosmin 1)
- RPLP1 (ribosomal protein lateral stalk subunit P1)
- PTK2 (protein tyrosine kinase 2)
- SSBP2 (single stranded DNA binding protein 2)
- IFRD1 (interferon related developmental regulator 1)
- CPNE8 (copine 8)
- PSMD14 (proteasome 26S subunit, non-ATPase 14)
- TIAL1 (TIA1 cytotoxic granule associated RNA binding protein like 1)
- RPS25 (ribosomal protein S25)
- PTMA (prothymosin alpha)
- H2AC6 (H2A clustered histone 6)
- HSPA5 (heat shock protein family A (Hsp70) member 5)
- RNF149 (ring finger protein 149)
- RPL8 (ribosomal protein L8)
- COPB1 (coat protein complex I subunit beta 1)
- HIVEP2 (HIVEP zinc finger 2)
- MXD1 (MAX dimerization protein 1)
- FOXJ3 (forkhead box J3)
- PPP1R15A (protein phosphatase 1 regulatory subunit 15A)
- DDIT4 (DNA damage inducible transcript 4)
- MYCBP2 (MYC binding protein 2)
- MAP3K2 (mitogen-activated protein kinase kinase kinase 2)
- NPTN (neuroplastin)
- RB1CC1 (RB1 inducible coiled-coil 1)
- DHX15 (DEAH-box helicase 15)
- GOLGA4 (golgin A4)
- BRAF (B-Raf proto-oncogene, serine/threonine kinase)
- PELI1 (pellino E3 ubiquitin protein ligase 1)
- ACTR2 (actin related protein 2)
- KMT2E (lysine methyltransferase 2E (inactive))
- ASCC3 (activating signal cointegrator 1 complex subunit 3)
- HIF1A (hypoxia inducible factor 1 subunit alpha)
- GNAQ (G protein subunit alpha q)
- CLINT1 (clathrin interactor 1)
- SEPTIN7 (septin 7)
- MAGI3 (membrane associated guanylate kinase, WW and PDZ domain containing 3)
- NCOR1 (nuclear receptor corepressor 1)
- CHD1L (chromodomain helicase DNA binding protein 1 like)
- ZNRF2 (zinc and ring finger 2)
- SND1 (staphylococcal nuclease and tudor domain containing 1)
- HBP1 (HMG-box transcription factor 1)
- RPS5 (ribosomal protein S5)
- PAG1 (phosphoprotein membrane anchor with glycosphingolipid microdomains 1)
- RPS17 (ribosomal protein S17)
- CDK17 (cyclin dependent kinase 17)
- GFPT1 (glutamine--fructose-6-phosphate transaminase 1)
- YBX1 (Y-box binding protein 1)
- SLC38A1 (solute carrier family 38 member 1)
- PHLDB2 (pleckstrin homology like domain family B member 2)
- DST (dystonin)
- NAP1L1 (nucleosome assembly protein 1 like 1)
- LRRFIP2 (LRR binding FLII interacting protein 2)
- HSPA9 (heat shock protein family A (Hsp70) member 9)
- LMAN1 (lectin, mannose binding 1)
- PDE3A (phosphodiesterase 3A)
- EFNA5 (ephrin A5)
- PGK1 (phosphoglycerate kinase 1)

Decreased expression (100):
TXNRD1 MYO1E LAMC2 LAMB3 TJP1 GRB10 SEMA3C PARD3 MUC16 LMO7 CEMIP EGR1 ASPH KIF13B STC1 FNDC3B ATOSA LSAMP MED13 MAST4 INTS6 GSK3B F3 IGF2BP2 INPP4B
ITGB1 NDRG1 CUX1 INHBA PTPRM DLG1 PATJ RAB11FIP1 SVIL ATP2C2 TGFA SSH2 KYNU PITPNC1 MON2 ANKRD36C CEACAM5 MAP3K20 ANXA2 VMP1 NCOA3 ARHGEF12 BACE2 AKAP9 SPNS2
GPRC5A SMOC1 MORF4L2 GCLC SQSTM1 YWHAZ TUFT1 PLAUR EGFR STRN3 PRKCA ARIH1 MT2A BMAL2 P4HA1 NCOR2 ADNP SEPTIN9 UBR5 RICTOR RRBP1 ESYT2 CANX ARHGAP21 ACTG1
TNRC18 SAMD4A ERBIN ERO1A RBM47 TPM4 ABHD17C UBC LRRFIP1 RREB1 XRCC5 ADAMTS6 FTL MSN CD44 SHB APBB2 SRP54 CEACAM6 MBD5 NT5C2 IGFBP3 PPP2R2C SCEL DUSP5
